Pyridoxine (hydrochloride)_MIA PaCa-2
Homo sapiens, Harmonizome dataset Tahoe Therapeutics Tahoe 100M Perturbation Atlas

Pyridoxine (hydrochloride) perturbation in MIA PaCa-2 cell line (Tahoe Therapeutics)

Set type: drug perturbation
Association: gene-drug perturbation associations by differential expression of gene following drug perturbation
Measurement: gene expression by RNA-seq

Increased expression (100):
TP63, GAPDH, STAT1, DST, HLA-B, PSD3, VIM, SERPINE1, MT2A, NFAT5, SP100, PRELID2, WARS1, EIF2AK2, BIRC3, PARP14, UBC, CADM2, BCAR3, SEMA3A, ENO1, IFIT3, IMMP2L, IFI6, CD44,
RASSF8, B2M, RPS12, DPYD, CAPRIN2, RNF213, GNGT1, IFIH1, DDX60L, SERPINA3, RAD51B, TM4SF1, NT5E, PLSCR1, OAS3, F2R, VCL, SRRM2, TSC22D1, PLEKHA4, PLK2, MT1E, SVIL, VMP1, HDAC9,
NPAS2, CFLAR, H1-0, DTX3L, RIGI, HLA-A, SYAP1, RAB27B, CEP128, HSP90AA1, ZC3HAV1, ASPH, HIVEP3, FHIT, PARP9, PRKCE, SYNE2, TPRG1, RTTN, SMYD3, HLA-E, PMEPA1, GCLM, PDE10A, IFIT2,
ZDHHC14, TRIM56, PMP22, SDC4, IFIT1, DNAH14, EREG, RUNX1, IL1RAPL1, SQSTM1, IQCJ-SCHIP1, SAMHD1, PTPN12, SPIDR, HELZ2, AKAP12, DNAJC5, ADAR, RSAD2, DPH6, AREG, PCDH1, ZNFX1, ISG15, EIF5

Decreased expression (100):
- HSP90B1 (heat shock protein 90 beta family member 1)
- HSPA5 (heat shock protein family A (Hsp70) member 5)
- DLG1 (discs large MAGUK scaffold protein 1)
- SRGAP1 (SLIT-ROBO Rho GTPase activating protein 1)
- RAI1 (retinoic acid induced 1)
- CANX (calnexin)
- PABPC1 (poly(A) binding protein cytoplasmic 1)
- ERO1A (endoplasmic reticulum oxidoreductase 1 alpha)
- GARS1 (glycyl-tRNA synthetase 1)
- TXNRD1 (thioredoxin reductase 1)
- HDLBP (high density lipoprotein binding protein)
- AHNAK (AHNAK nucleoprotein)
- SCD (stearoyl-CoA desaturase)
- P4HB (prolyl 4-hydroxylase subunit beta)
- GBE1 (1,4-alpha-glucan branching enzyme 1)
- HMGA1 (high mobility group AT-hook 1)
- ERRFI1 (ERBB receptor feedback inhibitor 1)
- CENPF (centromere protein F)
- SLC4A7 (solute carrier family 4 member 7)
- DOCK11 (dedicator of cytokinesis 11)
- USP34 (ubiquitin specific peptidase 34)
- APP (amyloid beta precursor protein)
- LMAN1 (lectin, mannose binding 1)
- LDHA (lactate dehydrogenase A)
- TTC3 (tetratricopeptide repeat domain 3)
- TANC2 (tetratricopeptide repeat, ankyrin repeat and coiled-coil containing 2)
- PPP2R2A (protein phosphatase 2 regulatory subunit Balpha)
- LOXL2 (lysyl oxidase like 2)
- IARS1 (isoleucyl-tRNA synthetase 1)
- MAP1LC3B (microtubule associated protein 1 light chain 3 beta)
- MYOF (myoferlin)
- UAP1 (UDP-N-acetylglucosamine pyrophosphorylase 1)
- MAP4 (microtubule associated protein 4)
- KCNMA1 (potassium calcium-activated channel subfamily M alpha 1)
- SMURF2 (SMAD specific E3 ubiquitin protein ligase 2)
- ANKHD1 (ankyrin repeat and KH domain containing 1)
- SLC38A2 (solute carrier family 38 member 2)
- TRIO (trio Rho guanine nucleotide exchange factor)
- SLC25A36 (solute carrier family 25 member 36)
- YEATS2 (YEATS domain containing 2)
- PTPRF (protein tyrosine phosphatase receptor type F)
- NAV2 (neuron navigator 2)
- FNDC3B (fibronectin type III domain containing 3B)
- ZFP36L1 (ZFP36 like 1 zinc finger CCCH-type)
- SBF2 (SET binding factor 2)
- ANXA1 (annexin A1)
- UPP1 (uridine phosphorylase 1)
- TMEM41B (transmembrane protein 41B)
- RPL35A (ribosomal protein L35a)
- ADAM17 (ADAM metallopeptidase domain 17)
- SEC31A (SEC31 homolog A, COPII component)
- PDIA6 (protein disulfide isomerase family A member 6)
- MBNL2 (muscleblind like splicing regulator 2)
- ARHGAP5 (Rho GTPase activating protein 5)
- EIF1 (eukaryotic translation initiation factor 1)
- GSK3B (glycogen synthase kinase 3 beta)
- AP3B1 (adaptor related protein complex 3 subunit beta 1)
- GOLGA4 (golgin A4)
- TOP1 (DNA topoisomerase I)
- IBTK (inhibitor of Bruton tyrosine kinase)
- EHBP1 (EH domain binding protein 1)
- PIK3C2A (phosphatidylinositol-4-phosphate 3-kinase catalytic subunit type 2 alpha)
- BIRC6 (baculoviral IAP repeat containing 6)
- PIAS2 (protein inhibitor of activated STAT 2)
- ZFR (zinc finger RNA binding protein)
- WSB1 (WD repeat and SOCS box containing 1)
- KHDRBS1 (KH RNA binding domain containing, signal transduction associated 1)
- MORF4L2 (mortality factor 4 like 2)
- CNOT1 (CCR4-NOT transcription complex subunit 1)
- TAOK1 (TAO kinase 1)
- VDAC1 (voltage dependent anion channel 1)
- POTEF (POTE ankyrin domain family member F)
- UACA (uveal autoantigen with coiled-coil domains and ankyrin repeats)
- WASF2 (WASP family member 2)
- LRPPRC (leucine rich pentatricopeptide repeat containing)
- PODXL (podocalyxin like)
- PDIA3 (protein disulfide isomerase family A member 3)
- ARHGAP29 (Rho GTPase activating protein 29)
- NBAS (NBAS subunit of NRZ tethering complex)
- TMEM123 (transmembrane protein 123)
- COPB1 (coat protein complex I subunit beta 1)
- ASAP1 (ArfGAP with SH3 domain, ankyrin repeat and PH domain 1)
- NUP58 (nucleoporin 58)
- SEMA3C (semaphorin 3C)
- STK17A (serine/threonine kinase 17a)
- COG5 (component of oligomeric golgi complex 5)
- AGAP1 (ArfGAP with GTPase domain, ankyrin repeat and PH domain 1)
- SPIRE1 (spire type actin nucleation factor 1)
- CLTC (clathrin heavy chain)
- YWHAZ (tyrosine 3-monooxygenase/tryptophan 5-monooxygenase activation protein zeta)
- LRRC49 (leucine rich repeat containing 49)
- TOMM20 (translocase of outer mitochondrial membrane 20)
- SNX14 (sorting nexin 14)
- NPM1 (nucleophosmin 1)
- SRP54 (signal recognition particle 54)
- DENND1A (DENN domain containing 1A)
- ASAP2 (ArfGAP with SH3 domain, ankyrin repeat and PH domain 2)
- EPRS1 (glutamyl-prolyl-tRNA synthetase 1)
- HSPD1 (heat shock protein family D (Hsp60) member 1)
- MIB1 (MIB E3 ubiquitin protein ligase 1)
